Gene list: Rna-Sequencing Kdm6A Double Knckout GSE141820 1
Species: Mus musculus
Database: Enrichr library RNAseq Automatic GEO Signatures Mouse
Study: GSE141820
Set type: genes differentially expressed between conditions of a GEO RNA-seq study

Up-regulated or higher (250):
1700025G04Rik, Abracl, AC152063.15, Acot1, Acsl5, Acta2, Adh5, Aif1l, Akap12, Aloxe3, Alx1, Amacr, Aopep, Armh4, Arsi, Arxes1, Arxes2, Asah1, Asrgl1, Atoh8, Atp5mc1, B4galt2, Bambi, Bckdhb, Bckdk,
Bex3, Btg3, C1qtnf3, Cald1, Capn6, Cbx6, Cdk4, Clec3a, Cnpy4, Col11a1, Col27a1, Col2a1, Col9a1, Commd10, Copg2, Copz2, Cox7b, Crispld1, Csgalnact1, Cstb, Ctsa, Cuedc2, Cytl1, Daam2, Ddah1,
Dlk1, Dse, Dynll1, Ehmt2, Eln, Epyc, Evc, Fam162a, Fbn1, Fbn2, Fgfr2, Fgfr3, Fgfrl1, Fibin, Fndc3c1, Foxo4, Frmd8, Fry, Fuca2, Fzd2, Fzd8, Gask1b, Gdpd3, Gipc1, Glo1,
Glo1-ps, Glod4, Gm10110, Gm10167, Gm10232, Gm13456, Gm14176, Gm14760, GM20390, GM20499, Gm28635, Gm35106, Gm5869, Gm6311, Gm6741, Gm7816, GM9747, Gm9830, Gm9923, Gna14, Gpnmb, Gpx8, Grb14, Grcc10, Gtf2i,
Gypc, Hcfc1r1, Hoxa2, Hoxa3, Hoxa4, Hoxa5, Hoxa7, Hoxa9, Hoxc6, Idh1, Idh2, Ids, Ier5l, Ints10, Irs1, Itpkb, Jmjd7, Jmjd8, Kank1, Kank2, Klhl13, Klhl5, Krt80, Ldha, Ldhb,
Lgr4, Lix1l, Loxl4, Lrp4, Lysmd2, Mageh1, Matn3, Mbnl1, Mcm5, Mcm6, Meis2, Mest, Mex3a, Mmp16, Mpzl1, Mrps16, mt-Co2, Myo1c, Naa10, Nedd4, Nek6, Net1, Nim1k, Nog, Npr2,
Nt5c, Ogfr, Ogn, Id3, Ost4, Oxct1, P3h3, Pagr1a, Papss2, Patz1, Pbxip1, Pcyox1, Pdcl3, Peg10, Peg3, Pfkm, Pgm5, Phf21a, Phldb2, Phyh, Pip4p2, Plagl1, Plpp1, Polr2g, Ppt1,
Prdx2, Prps2, Prss41, Prune1, Ptx3, Reck, Rflna, Rhobtb3, Rnf144a, Rnps1-ps, Rpl39, Rpl5-ps1, Rps15a-ps8, Rps2-ps10, Rps23-ps1, Rps3a1, Rps6ka6, Rras2, Rsu1, Rtl9, S100a11, Samhd1, Sardh, Scrn3, Selenbp1,
Serpina3n, Aig1, Sfxn2, Sh3bgrl, Sinhcaf, Skap2, Slc16a4, Slc25a4, Slc26a2, Slc35e3, Slc6a15, Smad6, Smad9, Snai2, Snrpe, Sobp, Sorbs2, Sox5, Sox6, Stk32b, Ston1, Susd5, Swi5, Tagln, Tbcd,
Tceal8, Tceal9, Tgfb3, Timp1, Tlcd1, Tm7sf3, Tmem45a, Tpi1, Tpp1, Tsc22d1, Ttc3, Tubb2a, Tubb2b, Txndc12, Uckl1, Ucma, Unc5c, Usp6nl, Wdr35, Wls, Wwp2, Zfp516, Zfp521, Zfp637, Zim1

Down-regulated or lower (250):
Ddit4l, Plekha8, Bmp7, Jag1, Kdm6b, Sema7a, Lypd8, Tff2, Pygb, Irx3, Mylk2, Olfm1, Nptx2, Slc7a1, Hspa1b, Spry4, Speg, Comp, Mast4, Adnp, Cilp2, Psenen-ps, Reg3g, Ltbp4, Serpine2,
Phlpp1, Baiap2, Zfp703, Gsn, Flrt3, Rassf5, Cyp3a13, Mmp28, Klk8, Hmox1, F5, Ccnd2, Zswim4, Thbs3, Nes, Sh3pxd2a, Nherf1, Cfap43, Slc3a2, Calcrl, Rap2b, Stk40, Igfbp4, Sparcl1, Urb1,
Pde8a, Igsf9b, Clip1, Rai14, Myo10, Zfpm1, Gm3508, Syne3, Adam19, Scube1, Cnnm4, Map1b, Ier5, Zfp52, Sack1g, Ttc9, Sipa1l2, Nupr1, Cd300lb, Trak1, Zswim6, Ackr2, Defa20, Srgap3, Gclm,
Prmt2ip, Micall1, Lyz2, Tnfaip2, Ngf, Fbxo32, Rps3a2, Srxn1, Egfr, Antxr2, Spry2, Ptprj, Arhgdib, Hmga1, AC109138.1, Hivep3, Jun, Gm9800, Mocos, Rps3a3, Adgra1, Map1a, Slc1a1, Il11, Nuak2,
Itih2, Sgk1, Man2a1, Bpifc, Notch1, Carns1, Serpine1, Plekhg5, Cpe, Phtf2, Glis3, Txnrd1, Slc20a1, Mgp, Htra3, Sacs, Apoe, Atp1a2, Gm15421, Zfp36l2, Tnfrsf19, Fzd5, Zbtb7c, Slc35e4, Pak1,
Trib1, Epha2, Plec, Hal, Gprc5a, Ern1, Pin4-ps, Ncoa3, Mtss2, Hcar1, Epg5, Fat4, Rgs16, Reg3b, F3, Inhba, Btg2, Cd14, Vps37b, Bag3, Sh3bp2, Ubr4, Csrnp1, Gcnt2, Kdm7a,
S1pr3, Mbp, Ccdc85b, Slc22a4, Nr1d1, Zdhhc18, Ido2, Irf2bpl, Slc1a3, Hcar2, Cx3cl1, Ankrd11, Sphk1, Atosb, Dgkd, Arhgap26, Dock5, Lrrc8a, Rhob, Garem1, Dagla, Nos1, Dusp14, Ahr, Stk10,
Adamts1, Wnt11, Unc5b, Serpina1d, Clec11a, Bdkrb2, Pigr, Yod1, Hspa1a, Dusp5, Zfp36l1, Trac, Arhgef2, Gfod1, Scube3, GM10722, Slc22a21, Ptpre, Tns4, Smox, Eva1a, Sqstm1, Adgrg2, Mafg, Bmp2k,
Bmp2, Fam20c, Cxcl14, Scara5, Rassf8, Dop1b, Dst, Ptgs2, Tubb3, Hspb8, Sesn2, Gm37515, Kdm6a, Mtcl2, Sh2d5, Acsl3, Spata13, Ddi2, Abcc4, Cdc42ep1, Gjb4, Gm6457, Slc25a37, Slc38a3, Nt5dc3,
Pou3f3, Dusp10, Ppard, Mmp8, Plaur, Cblb, Tnfrsf21, Itga10, Cebpa, Htra1, Vasn, Fap, Slc7a11, Atmin, Gdf15, Vegfa, Slc6a9, Clcf1, Glis1, Ppm1l, Rnf19b, Slk, Bmp6, Matn1, Tslp
